LJP008 HCC515 24H-vorinostat-10
Homo sapiens, Enrichr library LINCS L1000 Chem Pert

Set type: genes differentially expressed after treatment with a drug or compound
Resource: https://clue.io/

Up-regulated or higher (134):
- AAMDC (adipogenesis associated Mth938 domain containing)
- ABCG1 (ATP binding cassette subfamily G member 1)
- ACLY (ATP citrate lyase)
- ACSL3 (acyl-CoA synthetase long chain family member 3)
- ALDOA (aldolase, fructose-bisphosphate A)
- ALDOC (aldolase, fructose-bisphosphate C)
- ARHGAP29 (Rho GTPase activating protein 29)
- ARL8B (ARF like GTPase 8B)
- ASMTL (acetylserotonin O-methyltransferase like)
- ATF3 (activating transcription factor 3)
- ATP6V0C (ATPase H+ transporting V0 subunit c)
- ATP6V0D1 (ATPase H+ transporting V0 subunit d1)
- ATP6V0E1 (ATPase H+ transporting V0 subunit e1)
- ATP6V1A (ATPase H+ transporting V1 subunit A)
- ATP6V1D (ATPase H+ transporting V1 subunit D)
- ATP6V1G1 (ATPase H+ transporting V1 subunit G1)
- BLVRB (biliverdin reductase B)
- BNIP3L (BCL2 interacting protein 3 like)
- CALM1 (calmodulin 1)
- CAV2 (caveolin 2)
- CD47 (CD47 molecule)
- CDIPT (CDP-diacylglycerol--inositol 3-phosphatidyltransferase)
- CDKN1A (cyclin dependent kinase inhibitor 1A)
- CEMIP2 (cell migration inducing hyaluronidase 2)
- CETN2 (centrin 2)
- CHMP1B (charged multivesicular body protein 1B)
- CHPT1 (choline phosphotransferase 1)
- CLGN (calmegin)
- CLIC4 (CLIC family member 4)
- CRP (C-reactive protein)
- CSTB (cystatin B)
- CTSA (cathepsin A)
- CTSB (cathepsin B)
- CYFIP2 (cytoplasmic FMR1 interacting protein 2)
- DLD (dihydrolipoamide dehydrogenase)
- DNAJB1 (DnaJ heat shock protein family (Hsp40) member B1)
- DUSP10 (dual specificity phosphatase 10)
- DUSP6 (dual specificity phosphatase 6)
- EDNRB (endothelin receptor type B)
- EFNB2 (ephrin B2)
- ENO2 (enolase 2)
- EZR (ezrin)
- FAM117A (family with sequence similarity 117 member A)
- FKBP1B (FKBP prolyl isomerase 1B)
- FOLR1 (folate receptor alpha)
- FOXO4 (forkhead box O4)
- GABARAPL2 (GABA type A receptor associated protein like 2)
- GET1 (guided entry of tail-anchored proteins factor 1)
- GLRX (glutaredoxin)
- GM2A (ganglioside GM2 activator)
- GNAI2 (G protein subunit alpha i2)
- H1-2 (H1.2 linker histone, cluster member)
- H2AC6 (H2A clustered histone 6)
- H2BC5 (H2B clustered histone 5)
- H4C8 (H4 clustered histone 8)
- HCFC1R1 (host cell factor C1 regulator 1)
- HK1 (hexokinase 1)
- HMGCS1 (3-hydroxy-3-methylglutaryl-CoA synthase 1)
- HMOX1 (heme oxygenase 1)
- HPCAL1 (hippocalcin like 1)
- HSPA1A (heat shock protein family A (Hsp70) member 1A)
- ID2 (inhibitor of DNA binding 2)
- IFI27 (interferon alpha inducible protein 27)
- IFI6 (interferon alpha inducible protein 6)
- ISG15 (ISG15 ubiquitin like modifier)
- LEPROTL1 (leptin receptor overlapping transcript like 1)
- LGMN (legumain)
- LIPA (lipase A, lysosomal acid type)
- LPIN1 (lipin 1)
- MAN1A1 (mannosidase alpha class 1A member 1)
- MAN2B1 (mannosidase alpha class 2B member 1)
- MAOB (monoamine oxidase B)
- MAP1LC3B (microtubule associated protein 1 light chain 3 beta)
- ME1 (malic enzyme 1)
- MGST3 (microsomal glutathione S-transferase 3)
- MN1 (MN1 proto-oncogene, transcriptional regulator)
- MXI1 (MAX interactor 1, dimerization protein)
- NAT8 (N-acetyltransferase 8 (putative))
- NDRG1 (N-myc downstream regulated 1)
- NEU1 (neuraminidase 1)
- PACSIN2 (protein kinase C and casein kinase substrate in neurons 2)
- PBXIP1 (PBX homeobox interacting protein 1)
- PCMT1 (protein-L-isoaspartate (D-aspartate) O-methyltransferase)
- PCSK1N (proprotein convertase subtilisin/kexin type 1 inhibitor)
- PIK3R3 (phosphoinositide-3-kinase regulatory subunit 3)
- PIK3R4 (phosphoinositide-3-kinase regulatory subunit 4)
- PLA2G15 (phospholipase A2 group XV)
- PLD3 (phospholipase D family member 3)
- PLIN2 (perilipin 2)
- PPP1R3C (protein phosphatase 1 regulatory subunit 3C)
- PPP3CA (protein phosphatase 3 catalytic subunit alpha)
- PRDX2 (peroxiredoxin 2)
- PSAP (prosaposin)
- PSME1 (proteasome activator subunit 1)
- QPCT (glutaminyl-peptide cyclotransferase)
- RAB31 (RAB31, member RAS oncogene family)
- RABAC1 (Rab acceptor 1)
- RAD9A (RAD9 checkpoint clamp component A)
- RAP1GAP (RAP1 GTPase activating protein)
- RB1CC1 (RB1 inducible coiled-coil 1)
- RHOA (ras homolog family member A)
- RHOB (ras homolog family member B)
- RRAGD (Ras related GTP binding D)
- SERPINB4 (serpin family B member 4)
- SH3BGRL3 (SH3 domain binding glutamate rich protein like 3)
- SLC1A1 (solute carrier family 1 member 1)
- SLC2A5 (solute carrier family 2 member 5)
- SLC3A1 (solute carrier family 3 member 1)
- SMPDL3A (sphingomyelin phosphodiesterase acid like 3A)
- SNX2 (sorting nexin 2)
- SPTSSA (serine palmitoyltransferase small subunit A)
- SQSTM1 (sequestosome 1)
- STUB1 (STIP1 homology and U-box containing protein 1)
- STXBP1 (syntaxin binding protein 1)
- SULT1C2 (sulfotransferase family 1C member 2)
- TCTA (T cell leukemia translocation altered)
- TIMP3 (TIMP metallopeptidase inhibitor 3)
- TIPARP (TCDD inducible poly(ADP-ribose) polymerase)
- TMEM135 (transmembrane protein 135)
- TMEM50A (transmembrane protein 50A)
- TMEM50B (transmembrane protein 50B)
- TPD52 (tumor protein D52)
- TPP1 (tripeptidyl peptidase 1)
- TSC22D1 (TSC22 domain family member 1)
- TSPAN13 (tetraspanin 13)
- TTC3 (tetratricopeptide repeat domain 3)
- TUBA1A (tubulin alpha 1a)
- TUBB2B (tubulin beta 2B class IIb)
- TXNRD1 (thioredoxin reductase 1)
- UCHL1 (ubiquitin C-terminal hydrolase L1)
- VAT1 (vesicle amine transport 1)
- WIPI1 (WD repeat domain, phosphoinositide interacting 1)
- YPEL5 (yippee like 5)
- ZC2HC1A (zinc finger C2HC-type containing 1A)

Down-regulated or lower (156):
ADI1, ANP32B, ANXA1, APOBEC3B, ARHGDIA, ASPM, ATAD2, ATF1, AURKA, AUTS2, BARD1, BIRC5, BUB1, CCL19, CCL2, CCL21, CCNA2, CCNB2, CCND2, CDC20, CDC25A, CDCA4, CDCA8, CDK1, CDT1,
CENPF, CENPU, CEP55, CKS1B, CKS2, COL4A5, COL4A6, COL5A2, CPB1, CSE1L, CSF2RB, CYBRD1, DCK, DCTD, DEK, DLGAP5, DNAJC9, DTL, DUT, ECT2, EIF5, ENPP2, FANCI, FAS, FBL,
FEN1, FGFR3, FHL2, FOSL1, FOXM1, FST, FZD10, GINS1, GINS2, GTSE1, GZMB, H2AX, HDGFL3, HJURP, HMGB2, HMMR, HOXB6, IGF1, IGHD, IGL, IGLJ3, IGLV3-19, INAVA, IRAK1, JADE2,
JCHAIN, KIF11, KIF18B, KIF20A, KIF4A, KLK11, KRT18, LAMP5, LDHB, LMNB1, LMNB2, MAD2L1, MAPK13, MCM2, MCM3, MCM4, MCM5, MCM7, MELK, MKI67, MTHFD2, MUC1, NEK2, NFKBIA, NIBAN1,
NSD2, NUP85, PBK, PCLAF, PCNA, PDGFRA, PGM1, PIGB, PLK1, POLE2, PRC1, PRPS2, RACGAP1, RAN, RFC3, RFC4, RGS5, RRM1, RRM2, RUFY3, RXYLT1, SERPINA1, SLC35F2, SMAGP, SMC2,
SMC4, SNRPB, SORBS2, SPRY2, SRSF7, STK26, STMN1, SUV39H1, TACC3, TCL1A, TEAD4, TFDP1, TFF3, TLCD3A, TMF1, TMPO, TNNC1, TOP2A, TP53, TPBG, TPX2, TRIP13, TTK, TYMS, UCK2,
USP1, USP13, XBP1, YKT6, YWHAE, ZWINT
